Organism: Homo sapiens
Source: Harmonizome dataset Carcinogenome Chemical Perturbation Carcinogenicity Signatures
Set type: small molecule perturbation
Association: gene-small molecule perturbation associations by differential expression of gene following small molecule perturbation
Measurement: gene expression by L1000 assay

Increased expression (16):
- CIAO3 (cytosolic iron-sulfur assembly component 3)
- GRWD1 (glutamate rich WD repeat containing 1)
- PNKP (polynucleotide kinase 3'-phosphatase)
- P4HTM (prolyl 4-hydroxylase, transmembrane)
- LCN2 (lipocalin 2)
- TIMM22 (translocase of inner mitochondrial membrane 22)
- CYCS (cytochrome c, somatic)
- NOTCH1 (notch receptor 1)
- STK10 (serine/threonine kinase 10)
- RRAGA (Ras related GTP binding A)
- HERC6 (HECT and RLD domain containing E3 ubiquitin protein ligase family member 6)
- S100A4 (S100 calcium binding protein A4)
- AXIN1 (axin 1)
- ABHD6 (abhydrolase domain containing 6, acylglycerol lipase)
- ABCC5 (ATP binding cassette subfamily C member 5)
- PEX11A (peroxisomal biogenesis factor 11 alpha)

Decreased expression (13):
ZNF586 LOC124907782 PPP2R3C ITFG1 CNDP2 PLEKHJ1 TLR4 VAT1 NT5DC2 IARS2 HYOU1 FASTKD5 SLC7A5

Set: CRCGN014_HEPG2_24H:L23
UnTrt perturbation at 24 h in HEPG2 (Carcinogenome)
